CRCGN015_MCF10A_48H:H05
Homo sapiens, Harmonizome dataset Carcinogenome Chemical Perturbation Carcinogenicity Signatures

DMBA 33.32 um perturbation at 48 h in MCF10A (Carcinogenome)

Set type: small molecule perturbation
Association: gene-small molecule perturbation associations by differential expression of gene following small molecule perturbation
Measurement: gene expression by L1000 assay

Increased expression (4):
- GATA3 (GATA binding protein 3)
- SCRN1 (secernin 1)
- TIMM22 (translocase of inner mitochondrial membrane 22)
- SUV39H1 (SUV39H1 histone lysine methyltransferase)

Decreased expression (4):
PSMD10, MSMO1, MT2A, ACADM
